Organism: Homo sapiens
Source: Enrichr library LINCS L1000 Chem Pert
Set type: genes differentially expressed after treatment with a drug or compound
Resource: https://clue.io/

Up-regulated or higher (85):
- IDS (iduronate 2-sulfatase)
- GLUL (glutamate-ammonia ligase)
- CCNG2 (cyclin G2)
- CLEC2B (C-type lectin domain family 2 member B)
- SELENOP (selenoprotein P)
- MAN2B1 (mannosidase alpha class 2B member 1)
- BACE2 (beta-secretase 2)
- PIK3IP1 (phosphoinositide-3-kinase interacting protein 1)
- SPRY1 (sprouty RTK signaling antagonist 1)
- TPP1 (tripeptidyl peptidase 1)
- CELF2 (CUGBP Elav-like family member 2)
- CCDC28A (coiled-coil domain containing 28A)
- SYF2 (SYF2 pre-mRNA splicing factor)
- SLC31A2 (solute carrier family 31 member 2)
- YPEL5 (yippee like 5)
- LXN (latexin)
- SGK1 (serum/glucocorticoid regulated kinase 1)
- MXI1 (MAX interactor 1, dimerization protein)
- DARS1 (aspartyl-tRNA synthetase 1)
- POLD4 (DNA polymerase delta 4, accessory subunit)
- CALCOCO1 (calcium binding and coiled-coil domain 1)
- RTN2 (reticulon 2)
- CCN2 (cellular communication network factor 2)
- WDTC1 (WD and tetratricopeptide repeats 1)
- HBP1 (HMG-box transcription factor 1)
- MT1H (metallothionein 1H)
- IGF2BP3 (insulin like growth factor 2 mRNA binding protein 3)
- ADD3 (adducin 3)
- SH3GLB1 (SH3 domain containing GRB2 like, endophilin B1)
- GABARAPL1 (GABA type A receptor associated protein like 1)
- DECR1 (2,4-dienoyl-CoA reductase 1)
- KAT6A (lysine acetyltransferase 6A)
- FST (follistatin)
- NEAT1 (nuclear paraspeckle assembly transcript 1)
- ACTA2 (actin alpha 2, smooth muscle)
- F13A1 (coagulation factor XIII A chain)
- GRN (granulin precursor)
- HSD17B11 (hydroxysteroid 17-beta dehydrogenase 11)
- HOPX (HOP homeobox)
- SAT1 (spermidine/spermine N1-acetyltransferase 1)
- MYO6 (myosin VI)
- FOXO4 (forkhead box O4)
- RB1CC1 (RB1 inducible coiled-coil 1)
- CREBL2 (cAMP responsive element binding protein like 2)
- TMSB15A (thymosin beta 15A)
- CYTH1 (cytohesin 1)
- NBPF10 (NBPF member 10)
- ABCA1 (ATP binding cassette subfamily A member 1)
- TGM2 (transglutaminase 2)
- IGFBP3 (insulin like growth factor binding protein 3)
- CLU (clusterin)
- RELB (RELB proto-oncogene, NF-kB subunit)
- RALGDS (ral guanine nucleotide dissociation stimulator)
- CDK19 (cyclin dependent kinase 19)
- MT1HL1 (metallothionein 1H like 1)
- ICA1 (islet cell autoantigen 1)
- CSF1R (colony stimulating factor 1 receptor)
- MOXD1 (monooxygenase DBH like 1)
- SQSTM1 (sequestosome 1)
- ERBB4 (erb-b2 receptor tyrosine kinase 4)
- IRS2 (insulin receptor substrate 2)
- SYNJ2 (synaptojanin 2)
- DNAJB2 (DnaJ heat shock protein family (Hsp40) member B2)
- GCC2 (GRIP and coiled-coil domain containing 2)
- PSPH (phosphoserine phosphatase)
- NBR1 (NBR1 autophagy cargo receptor)
- GPR37 (G protein-coupled receptor 37)
- ICAM1 (intercellular adhesion molecule 1)
- MT1X (metallothionein 1X)
- MT1G (metallothionein 1G)
- BEX1 (brain expressed X-linked 1)
- CD55 (CD55 molecule (Cromer blood group))
- RBM47 (RNA binding motif protein 47)
- MT1F (metallothionein 1F)
- SOX4 (SRY-box transcription factor 4)
- C6orf62 (chromosome 6 open reading frame 62)
- KLHDC2 (kelch domain containing 2)
- PLIN2 (perilipin 2)
- IFITM1 (interferon induced transmembrane protein 1)
- CTDSP2 (CTD small phosphatase 2)
- JADE2 (jade family PHD finger 2)
- GAB2 (GRB2 associated binding protein 2)
- KLHL24 (kelch like family member 24)
- ERBB3 (erb-b2 receptor tyrosine kinase 3)
- BCAM (basal cell adhesion molecule (Lutheran blood group))

Down-regulated or lower (79):
- TFF3 (trefoil factor 3)
- NPR3 (natriuretic peptide receptor 3)
- SLPI (secretory leukocyte peptidase inhibitor)
- MRPL12 (mitochondrial ribosomal protein L12)
- CSE1L (chromosome segregation 1 like)
- KRT6B (keratin 6B)
- CKAP4 (cytoskeleton associated protein 4)
- S100A6 (S100 calcium binding protein A6)
- KRT6A (keratin 6A)
- SFN (stratifin)
- AKR1C2 (aldo-keto reductase family 1 member C2)
- AKR1C1 (aldo-keto reductase family 1 member C1)
- CYB561 (cytochrome b561)
- FABP4 (fatty acid binding protein 4)
- LTF (lactotransferrin)
- AKR1C3 (aldo-keto reductase family 1 member C3)
- S100A9 (S100 calcium binding protein A9)
- BOP1 (BOP1 ribosomal biogenesis factor)
- IGL (immunoglobulin lambda locus)
- MRPL19 (mitochondrial ribosomal protein L19)
- CYB5A (cytochrome b5 type A)
- PLOD2 (procollagen-lysine,2-oxoglutarate 5-dioxygenase 2)
- SERPINA1 (serpin family A member 1)
- HPRT1 (hypoxanthine phosphoribosyltransferase 1)
- P4HB (prolyl 4-hydroxylase subunit beta)
- AKR1B10 (aldo-keto reductase family 1 member B10)
- MYBL1 (MYB proto-oncogene like 1)
- FASN (fatty acid synthase)
- PCNA (proliferating cell nuclear antigen)
- PFN2 (profilin 2)
- PPP1R1A (protein phosphatase 1 regulatory inhibitor subunit 1A)
- TMEM109 (transmembrane protein 109)
- SEL1L3 (SEL1L family member 3)
- PNP (purine nucleoside phosphorylase)
- ME1 (malic enzyme 1)
- NOLC1 (nucleolar and coiled-body phosphoprotein 1)
- SNRNP25 (small nuclear ribonucleoprotein U11/U12 subunit 25)
- STC2 (stanniocalcin 2)
- C1QBP (complement C1q binding protein)
- LSM7 (LSM7 homolog, U6 small nuclear RNA and mRNA degradation associated)
- GPI (glucose-6-phosphate isomerase)
- CASK (calcium/calmodulin dependent serine protein kinase)
- SPRR3 (small proline rich protein 3)
- MMP12 (matrix metallopeptidase 12)
- RANBP1 (RAN binding protein 1)
- ATP1B1 (ATPase Na+/K+ transporting subunit beta 1)
- ASPH (aspartate beta-hydroxylase)
- TFRC (transferrin receptor)
- MYBL2 (MYB proto-oncogene like 2)
- NOP56 (NOP56 ribonucleoprotein)
- HNRNPAB (heterogeneous nuclear ribonucleoprotein A/B)
- SPRR1A (small proline rich protein 1A)
- PRKAR2B (protein kinase cAMP-dependent type II regulatory subunit beta)
- SRM (spermidine synthase)
- FEN1 (flap structure-specific endonuclease 1)
- PGM1 (phosphoglucomutase 1)
- NME1 (NME/NM23 nucleoside diphosphate kinase 1)
- LIMCH1 (LIM and calponin homology domains 1)
- VDAC1 (voltage dependent anion channel 1)
- PPARG (peroxisome proliferator activated receptor gamma)
- FABP5 (fatty acid binding protein 5)
- CD36 (CD36 molecule (CD36 blood group))
- MYCBP (MYC binding protein)
- LMNB2 (lamin B2)
- CSTA (cystatin A)
- FAH (fumarylacetoacetate hydrolase)
- HSPH1 (heat shock protein family H (Hsp110) member 1)
- TUBG1 (tubulin gamma 1)
- PGAM1 (phosphoglycerate mutase 1)
- S100A7 (S100 calcium binding protein A7)
- AK4 (adenylate kinase 4)
- S100A8 (S100 calcium binding protein A8)
- PIK3R1 (phosphoinositide-3-kinase regulatory subunit 1)
- KRT14 (keratin 14)
- NPY1R (neuropeptide Y receptor Y1)
- LPL (lipoprotein lipase)
- TLCD3A (TLC domain containing 3A)
- TYMS (thymidylate synthetase)
- RAN (RAN, member RAS oncogene family)

Set: LJP005 BT20 24H-NVP-BEZ235-0.37
